Gene list: GSE147613 1 V 2 CISPLATIN MOUSE
Species: Mus musculus
Database: Enrichr library RummaGEO DrugPerturbations 2025
Study: GSE147613
Set type: genes differentially expressed after treatment with a drug or compound
Resource: https://rummageo.com/

Up-regulated or higher (661):
Zranb1 Meaf6 H13 Bst2 Rchy1 Rps14 Ghitm Banf1 Polr3e Rps21 Rpl18 Ccnj Ly6e Mknk2 Noc4l Myog Rpl15 Rps10 Arpc4 Zmiz2 Vps36 Nudt6 Trafd1 Vapa Ppp6c
Tma7 Rnmt Acss3 Ppat Camk2n2 Slc25a25 Gna11 Golga7 Wipf2 Akt2 Gfer Gtf2a2 Ckm Mtrex Eif3g Stx1a Rpl5 Magohb Naa25 Pycr1 Tssc4 Per1 Syp Gcdh Hjv
Psmb1 Arrb1 Arfgap1 Rpl30 Srp14 Rcsd1 Mto1 Bcl2l1 Sgf29 Tmem38b Fgf22 Gsdme Romo1 Mat2a Lman2 Tmem26 Mad2l2 Pja1 Akap14 Eif5 Yjefn3 Pawr Cyb561 Cfap300 Arhgef4
Araf Eif4ebp1 Tenm2 Tob2 Gatb Arpc5l Apba3 Zc3h15 Xdh Saraf Camta2 Cacng1 Alkbh4 Stat3 Ltap1 Rad54l Eif1ad Slc35b1 Ndufs3 Gtf3c2 Tm4sf4 Cnppd1 Emg1 Washc1 Adat1
Thtpa Pnkd Limd1 Mtarc2 Elac2 Bnip3l Spag6 Itgb1bp1 Igbp1 Lamtor5 Mtch2 Xaf1 Irf8 Rusc2 Prkx Txn1 Pink1 Nt5c3 Unc45b Uqcc5 H2aj Czib Ppp1r1a Wbp1 Pigb
Cramp1 Ccl2 Bop1 Etfb Dym Oaz3 Ntaq1 Nip7 Mta3 Stat1 Cul1 Pate1 Smim41 Gyg1 Eif2s2 Cirbp Cct4 Fam110b Hint1 Rxrg Tm2d3 Snd1 Gimap8 Mpv17l Tmem37
Hoxa4 Hbp1 Ccs Pcdhb14 Rpl38 Coro2b Ipo13 Agpat3 Rad23b Wasl Agt Cops8 Psma2 Usp38 Clns1a Fth1 Mrpl14 Nr1d1 Gtf3c3 En2 Stat5b Tmbim1 Ubl4a Rps27a Psmb3
Tm9sf1 Tc2n Syngap1 Fkbp5 Pigq Ptov1 Eif3i Stmp1 Ndufa7 Zfp865 Col9a3 ZNF358 Pdp1 Tipin Tigar Mbtps2 Uba1 Mcrip1 Fign Gtf2ird1 Rabac1 Sem1 Rps19 Mark3 Adcy2
Rac1 Mindy4 Exosc5 Dnah14 Psma7 Taf11 Rabep2 Utp4 Cimip2b Dpm1 Zfyve9 Myo1c Glrx3 Nkiras2 Paxx Vwa1 Erln Nipsnap1 Hp Skp1 Spryd7 Rpl10a Fbxo31 H3-3B Mettl23
Srsf7 Rpl36a Gabarapl2 Ube2j2 Gjd3 Malsu1 Sir2l1 Tiparp Aup1 Asl Kics2 Wdr38 Il6st Cd24a Sccpdh Samd8 Kansl2 Rtp4 Dusp26 Nit1 Mocs2 Ckap2 Asb11 Acot9 Sco1
Utp6 Zfp574 Art1 Eda2r Zfp207 Cystm1 Ablim2 Naga Rad9a Setd1b Nrf1 Yif1a Apoo Rpa1 Ech1 Siva1 Urod Ctsl Itga5 Ppp1ca Hypk Cct8 Shank2 Zfp365 Nktr
Prrg4 Eci2 Oga Ubqln1 Srprb Ddx20 Tbxas1 Rexo1 Sugt1 Ociad1 Ada Raf1 Hsd17b10 Eif3e Rps18 Tmem161a Mustn1 Iqgap3 Kcne5 Ppp3cb C1qbp H6pd Mxd4 Arhgap6 Nol12
Iscu Sart1 Sqor Sh3rf2 Ggnbp2 Rpl32 Mag Trpm2 Kif1c Pkd2l2 Get4 Rack1 Vcf1 Csnk1d Pbx2 Chga Cops7a Yju2b Rps27l H2ax Hells Eif1ax Rbm39 Zfp354b Nudcd3
Il4ra Sf3b1 Rbm8a Nfyc Eef2 Ece1 Iba57 Stc2 Tada2a Ndufs5 Rasl11b Ip6k2 Eed Inpp5e Gmppa Frat2 Acsl6 Zkscan8 Ccdc192 Rorc Mars1 Ammecr1l Ccl27a Proser1 Mtmr3
Dcaf6 Slc30a1 Dnajc9 Eif3f Riok3 Snu13 Zfp488 Prorp Ranbp3 Myoz1 Cog1 Mertk Gpt2 Noxo1 Mgst3 Map1lc3b Med11 Pcgf3 Ttll7 Phf8 Card19 Efcab9 Tm7sf2 Cwc15 Fbxo4
Ubl5 Asb8 Trabd Actn1 Uba5 Sumo3 Eepd1 Ost4 Pan3 Gapdh Mlf2 Eef2kmt Bbs2 Extl2 Kdm1b B3gnt9 Tomm6 Kxd1 Pfdn2 Alkbh3 Tuba8 Cyyr1 Mrpl2 Ksr1 Rpl7a
Gli1 Eef2k Gclm Ppp1cb Seh1l Cdk5rap3 Dcxr Mtln Lrrc51 Mtdh Sox18 APOBEC3H Cox16 Ndufb1 Spg7 Cables2 Olfm2 Sfpq Snrpb2 Zfp593 Csnk1a1 Cdk20 Slc3a2 Slc7a1 Brd2
Polr1c Cisd1 Taok2 Aldoa Arhgap10 Itih4 Hnrnpa2b1 Parp10 Nfkbia Cyp4b1 Wdr54 Eif5a Uqcc2 Rps16 Rab11b Rab11a Psmd11 Srp72 Lysmd1 Pcif1 Exph5 Rpl13a Iqsec2 Rwdd1 Naa16
Nexmif Strap Zwint Ptp4a3 Ip6k1 Pdcl3 Cops5 Adrm1 Slc16a10 Exoc5 Ecd Plcl2 Mrpl53 Bnip3 Sf1 Stard3 Prr5 Msl1 Serinc3 Srm Wipi2 Pcbp2 Tbc1d17 Sephs1 Commd5
Atl1 Cabp7 B3gnt8 Fam120a Akap8 Wdr5b Morf4l1 Setd4 Hnrnpul1 Dipk1a Fosl2 Cars1 Taf12 Syngr2 Fam131b Ier5 Usp11 Psenen Noct Max Lzts2 Fkbp1a Rpl41 Snta1 Pgls
Zfpl1 Acp1 Srsf3 Rnf26 Pla2g12b Elob Furin P2ry4 Tap1 Mlycd Ubxn6 Adora2a Zfp668 Rbm15 Ctsf Eif2b3 Son Cnbp Vezt Arhgap25 Cstf1 Eif4a1 Brd8 Adcyap1r1 Slc8a1
Dgkh Klf16 Gypc Lztr1 Ipo4 Psme3 Fbxo7 RNASET2 Timm13 Rab24 Pfkm Rplp1 Oard1 Zfand5 Hsbp1 Spns3 Sec24c Cfap410 Tmem87b Eif4a3 Foxo1 Ripor2 Pef1 Bbln Psma3
Cpt1b Hsd17b6 Usp4 Sertad1 Rbm17 Mrpl57 Stab2 Adss1 Cimip2a Nadk2 Eif4b Herc6 Hmgxb3 Mul1 Trmt6 Rbis Gmeb1 Vps33a Krt18 Cep131 Dpysl5 Kat8 Ppp4r2 Nhp2 Psmd5
Maf1 Atg9b Rxra Sesn2 Tnfrsf21 Gatad2a Tubgcp6 Pex11b Mc5r Ttc16 KIAA1958 Mmrn2 Prkaa1 Bri3 Scrn2 Sap18 Rnf187 Ap1g1 Cdkn1a Rnf225 Sqstm1 Arrdc2 Hscb Slc28a3 Myadml2
Fam53a Arhgap35 Gabra1 St7l Rps25 Igf2bp1 Paip2b Iqsec3 Ap2a2 Hgs Psmd1 Cenpw Ctif Zdhhc4 Arl2 Phlda3 Rpl36 Arhgef10l Camk2g R3hcc1 Ube2s Mark4 Brix1 Polr1f Rpl11
Vps52 Arl8b Lrwd1 Chrnb2 Psmd8 Psmb4 Rpl27 Phf20 Arhgdia Chrna1 Tmem128 Tbx1 Urb1 Dap3 Fdft1 Cct7 Tango2 Pfkfb3 Cope Fbxw2 Acss1 Derl2 Psmb5 Trappc12 Pdss2
Bag6 Ythdf1 Klf10 Tomm5 Gtpbp1 Zswim8 Immp1l Marchf7 Wnk2 Mea1 Arid2

Down-regulated or lower (7):
- Areg (amphiregulin)
- Btk (Bruton agammaglobulinemia tyrosine kinase)
- Chrna5 (cholinergic receptor, nicotinic, alpha polypeptide 5)
- Nmral1 (NmrA-like family domain containing 1)
- Npas2 (neuronal PAS domain protein 2)
- Rhag (Rh associated glycoprotein)
- Stk33 (serine/threonine kinase 33)
